Organism: Homo sapiens
Source: Enrichr library LINCS L1000 Chem Pert
Set type: genes differentially expressed after treatment with a drug or compound
Resource: https://clue.io/

Up-regulated or higher (27):
ACKR4, ADD3, ADH5, AKR1A1, APEH, AQP1, ASPA, ATP1A1, AURKA, BFSP2, CCDC81, CCNH, CENPS, CLDN7, COIL, COL1A1, CRY2, DNAJC22, EEF1D, EMC7, FAM149B1, FMO2, GCLC, NOS3, NOTCH1,
PHKB, VAV3

Down-regulated or lower (8):
ASB4, ATP6V0E1, BNC2, DICER1, GNG5, IREB2, PPP6R1, WASHC3

Gene list: CPC001 PC3 6H-l-733,060 hydrochloride-10.0
